Gene set: A549 TAZEMETOSTAT 1ΜM 72H
Species: Homo sapiens
Database: Enrichr library Sciplex Drug Perturbation Signatures 2025
Set type: genes differentially expressed after treatment with a drug or compound
Resource: https://jaspar.elixir.no/

Up-regulated or higher (500):
AAGAB, AARS1, ABCA1, ABCA5, ABCC3, ABCC4, ABCG1, ABL1, ABLIM1, ABR, ABTB2, ACYP2, ADAM23, ADGRG6, AFF1, AGFG1, AKAP10, AKAP6, AKR1B1, AKR1C1, AKT3, ALCAM, ALDH3A2, ANAPC1, ANGEL1,
ANK3, ANKH, ANKRD17, ANKRD28, ANKRD44, ANKS1B, ANTXR1, APP, ARHGAP18, ARHGAP21, ARHGAP24, ARHGAP26, ARHGAP29, ARHGAP5, ARHGAP9, ARHGEF28, ARL15, ARRB1, ARSL, ATL2, ATOSA, ATP13A3, ATP1B1, ATP6V0A1, ATP8B1,
ATXN1, AUTS2, AVL9, AXL, BAIAP2L1, BAZ2B, BCAS3, BCL2L1, BCL2L13, BCL6, BDNF, BDP1, BMERB1, BMPR1B, BOD1L1, BRD10, BTBD10, CACNA1D, CAMKMT, CAMSAP2, CAPN2, CAVIN1, CCDC40, CCDC91, CCNY,
CD151, CD44, CD46, CD55, CDC42BPA, CDK19, CDR2L, CEACAM1, CEMIP2, CEP112, CERT1, CFDP1, CHGB, CHKA, CHN1, CHPT1, CLIP2, CLIP4, CLTA, CLU, CMC1, CNNM1, CNNM2, CNPY3, CNTN1,
CNTNAP3B, COL4A3, COL4A4, COL4A5, COL4A6, CORO1C, CP, CPEB4, CPLANE1, CRBN, CRIM1, CSPP1, CST1, CST3, CSTPP1, CTPS1, CTSD, CTSL, CUEDC1, CUX1, CYB5D2, CYRIB, DCLK2, DDHD1, DENND4A,
DESI2, DGLUCY, DHRS3, DHX34, DNAAF9, DNAH14, DNHD1, DNM1L, DNPEP, DOCK4, DOCK5, DST, DSTYK, DTNB, DUSP5, EAPP, ECE1, EFNA5, EGFR, EGLN1, EHBP1, EIF4G3, ELF3, EML2, ENSA,
EPB41L4A, EPHX1, EPS8, ERCC1, ERRFI1, ESYT2, ETFA, ETV6, EVA1C, EVI5, EXOC6, EXOC6B, FAM107B, FAM13B, FAM193A, FAM222B, FBXL20, FBXW7, FCGBP, FCHSD2, FER, FGD6, FHIT, FILIP1, FKBP2,
FMNL2, FOSB, FOSL1, FOXO1, FOXP1, FRMD3, FRMD5, FRY, FSTL4, FUT8, GAB2, GALNT15, GARRE1, GCLM, GGT7, GIT2, GLG1, GLI2, GLS2, GNAQ, GOLM2, GPC6, GPCPD1, GPRC5A, GPX2,
GRAMD1B, GRB10, GRB14, HEATR5A, HEG1, HIF1A, HIP1, HIPK2, HLCS, HNRNPUL1, HOMER2, HPGD, HPS5, IL1R1, INO80, INO80D, INVS, IQGAP2, IQSEC2, IRAK2, ITGA2, ITGA6, ITGAV, ITGB5, ITM2C,
JMJD1C, KANK1, KCNK1, KCNT2, KDM5B, KIAA0232, KIAA0319, KIAA0319L, KIAA1549, KIF3C, KIFC3, KLF6, KLF7, KLHDC4, KRTAP11-1, LAMC1, LAMP2, LARP4, LCMT1, LDLRAD4, LGALS12, LHFPL2, LIMA1, LIMCH1, LINGO2,
LIPH, LITAF, LLGL2, LMAN2, LMBR1, LMNB2, LPGAT1, LPP, LRMDA, LRP5, LRRK2, LSM14A, LTAP1, LTBP1, LURAP1L, MACF1, MACROD2, MANBA, MAP2K4, MAP3K10, MAP4K3, MAPK8, MARCHF2, MARK3, MAX,
MBTPS1, MECR, MEF2A, METTL16, MGLL, MIA2, MIPOL1, MKLN1, MLPH, MRTFA, MTCH2, MYO15B, MYO1D, MYO9A, NBR1, NCOA1, NEDD4, NEDD9, NFAT5, NFIA, NHS, NHSL1, NINL, NIPAL2, NOSTRIN,
NPAS2, NR1D2, NR4A1, NR6A1, NRAS, NRG1, NSRP1, NT5C2, NTN4, OGA, OSBPL10, PAPSS2, PAQR5, PARD3, PARD3B, PARP4, PATJ, PCDHB16, PCSK5, PDE1C, PDE8A, PDK4, PELI2, PERP, PHACTR2,
PHF21A, PHIP, PHKB, PICALM, PKM, PKN1, PLA2G4A, PLAUR, PLCB1, PLCB4, PLCE1, PLD3, PLEKHH2, PLOD2, PLPP1, PMEPA1, POC1B, PPARG, PPP1R9A, PPP3CA, PPTC7, PREPL, PRKAR2A, PRKD2, PRKN,
PRPF8, PSD3, PSME4, PTBP3, PTPN3, PTPN4, PTPRK, PTPRM, QPCT, RABEP2, RABGAP1, RAP1B, RAP1GAP2, RAPH1, RARRES1, RBFOX3, RBM41, RBM47, RC3H2, RECQL, RERE, RHBDD1, RHPN2, RNF115, RNF19A,
RNF24, RORA, RPH3AL, S100A4, SAMD4A, SCAF11, SCD, SEC11A, SEL1L3, SEMA3C, SEPTIN9, SERINC5, SERPINB1, SERPINE1, SERPINE2, SESTD1, SETBP1, SFSWAP, SFTPA2, SH3D19, SH3KBP1, SHLD1, SIRT1, SLC12A2, SLC25A21,
SLC2A13, SLC2A6, SLC35B4, SLC35F3, SLC35G2, SLC38A1, SLC38A2, SLC38A9, SLC44A1, SLC7A1, SMC6, SMG6, SMOC1, SMOX, SNRPG, SNTB1, SNX25, SPAG9, SPINT2, SPIRE1, SPRED1, SQSTM1, SREBF2, ST3GAL1, ST3GAL6,
STAT3, STYXL1, SUSD1, SUZ12, SYNE2, SYT1, TACC1, TACC2, TANC2, TAPBP, TBC1D15, TBC1D4, TBC1D8, TBL1X, TCAF1, TCF12, TCF7L1, TCP11L1, TESC, TFPI, TFPI2, TGIF1, TGOLN2, THOC2, THRB,
THSD4, THSD7A, TLL1, TM4SF20, TM9SF3, TMEM117, TMEM41A, TMEM44, TMPRSS4, TMTC2, TNFRSF21, TNFSF15, TNRC6B, TNS4, TOM1L1, TOM1L2, TP53, TP63, TPD52L1, TRERF1, TRIM44, TRIO, TSG101, TSPAN15, TSPAN3,
TTC17, TYW1, UBAP1, UBE2H, UBE2K, UBR2, UGDH, UGP2, UNC13A, UNK, USP32, USP47, UTP4, UTRN, UTY, VPS13C, VPS36, VPS54, WDFY3, WDPCP, WRN, WWOX, ZC3H8, ZMAT4, ZMYND8

Down-regulated or lower (499):
SHANK2, TPX2, KDM4C, DIS3L, RPLP2, VCP, NHERF1, SMYD3, WIPF1, PABPC1, CPLX2, AFG2A, TAF3, MTUS1, PDE4B, RIC8B, FLNB, TASP1, ANO6, MKI67, DYNC2I1, NOP58, TFAP2A, ATXN7L1, FBXO17,
SLC45A4, RB1, MAP3K21, WNK1, MED13L, ESF1, SLC7A11, CAMK2D, XRCC5, HSPA4, GLIS3, PDE10A, SHTN1, MED13, MIS18BP1, RPL10A, ROCK2, ATP5MC2, LARP1, GRB2, CCAR1, NR3C1, SETD5, BRCA1, CERS6,
PGRMC1, TARS1, TEAD1, DSPP, ABCC2, RPS12, CD2AP, RPLP0, CPT1A, H2AZ2, TUBA1B, UBC, OGFOD1, RPS6, MTDH, VKORC1L1, HSPG2, EIF5AL1, MAD1L1, DHDDS, POLR2A, ZFX, SUCLG2, YWHAE, RSF1,
COMMD10, ITFG1, ALDH3A1, STARD13, LOC112694756, RNF103-CHMP3, BRD4, RPS3, RPL28, SSRP1, POU2F1, FLII, CENPK, UBL3, LGR4, KRT81, CENPP, P4HB, IGF1R, AKR1C3, EEF1D, CAMK2G, NUP107, LTN1, RPL4,
LRP1B, ATG7, PRKCI, NOCT, SNX8, PDE7B, MCM4, RPS8, PNKP, NDUFS1, TOPBP1, TOP2A, FKTN, CALM1, VDAC1, ABTB3, TNPO1, RC3H1, S100A11, GPATCH8, HIBADH, PSPC1, UPF3B, HECW1, NCAPG2,
RPL8, SEC16A, RDX, CSGALNACT1, PRKDC, PRPF40A, CMIP, SMURF1, USP22, USP45, BIRC6, RPL29, RAD21, NETO2, RPS2, GABRB3, SND1, RPLP1, EXOC4, ACTN4, EEF2, DLG1, PPM1G, PGK1, NUP205,
CAPNS1, ZNF254, HERC2, MLXIP, KIAA1958, UBE2D2, NDUFS6, SMC3, ANAPC5, IKBIP, ACLY, ZBTB20, UBA2, SYAP1, SRRM2, TPR, FN1, ANKLE2, ASAP1, EIF3A, PRDX1, KIF3B, HSPA9, ZNF106, MYO19,
PIP5K1A, S100A10, BASP1, TRIM24, ATRN, GLDC, RPS19, KRT8, RRBP1, PRKCA, HUWE1, GSR, PCDH9, TRPM7, TPI1, SNAP25, PRRC2B, MATR3, NAP1L1, MAP4, RPL35, PDE4D, BICD1, PUM1, GGNBP2,
YIPF6, HDAC8, DNM1, PPP2R2A, COPA, AKAP12, RAPGEF2, ALDH3B1, PECR, VIM, GTF2IRD1, YWHAB, ENO1, PDS5A, UBE2L3, POTEF, NSMCE2, HM13, TMCC1, SPTBN1, HSP90AA1, DICER1, TKT, MPHOSPH9, PRKCSH,
IGFBP3, NCAPD2, TANGO6, CTBP2, CAPZA1, ECPAS, TMEM230, CCT3, AQR, TCF7L2, NPTN, NCOA3, SMC4, MAP4K5, WWC1, SNRPB, EPRS1, HSP90B1, ZNRF3, AGR2, STX8, NUMB, ILF3, CHD7, SNRPA1,
UBTF, ELP4, IST1, RPS7, SMG7, RPS11, PHACTR4, POLR1A, KRT18, TM4SF1, RPL19, KHDRBS1, CBFA2T2, UBE2V2, CDC42BPB, PSMB7, ANP32A, SFPQ, XPO4, FANCI, TPM4, AKR1B10, SHLD2, MYO1E, ARID4B,
ARHGEF11, EIF6, SH3RF2, CALU, GRID1, MTCL2, AKT2, SSR1, EIF4G1, OSBP2, RAB10, NEDD4L, EPB41L1, RPL18, TGFBR2, HELLS, BCCIP, RPL32, KDELR1, NRF1, CELF1, COP1, MLEC, FANCA, SLC3A2,
VRK3, TFCP2, WDHD1, MAGED1, SLC35E1, TMSB10, BAZ1B, B4GALT5, TRA2A, NUDC, ABCC1, DENND1A, ASPM, AKAP1, TIMM23, MPG, IRS2, NSD2, FTL, ATE1, MRPL13, ARID1A, ELF2, GMPS, LAMA5,
ALDH1A1, PTPN11, CYP24A1, ARFGEF2, EPN2, RAB33B, MED12, HOOK3, KYNU, GPBP1, TRIM56, AATF, RBMX, ZDHHC17, STAG2, CKAP5, AKR1C2, RPL3, CHD8, TBCK, TAGLN2, UBE2M, GSK3B, EEF2K, RPL12,
RTN3, IGF2BP1, GOLGB1, FBXO11, GULP1, HDLBP, LRP6, PLEC, SSH2, NDRG3, MTFMT, ARHGAP11B, CCDC88A, MAP7, MAP1B, TXNRD1, TNFRSF1A, RPL11, PACS1, PTEN, NUCKS1, RNF213, NFX1, PRMT3, SLC7A5,
EP300, ANXA4, PALLD, PDLIM5, GCNT2, CENPF, RPS24, UBAP2, RPS16, SMURF2, RALY, GNPDA1, FMN1, AHCY, PTGES3, MGST1, MARK2, ITGB1, NUFIP2, ALG8, CCND1, GSTP1, ERBIN, FTO, HCFC1,
TAOK1, USP37, EXT1, DNMBP, NOP56, IPO7, MCPH1, PDIA6, PTMA, RNF4, GPD2, PEPD, TTC28, RAD51B, ZNF618, HSPD1, EIF4B, OSMR, PDE3A, DSCAM, DFFA, RPS5, HNRNPC, ETF1, ASH1L,
GAPDH, ICE2, PIKFYVE, CLIP1, PKN2, MUC5AC, GATAD2B, RBFOX2, PPCDC, FAF1, GALK2, DMXL2, ABHD12, NOLC1, MCM10, VEZT, RPL37A, ATP2B1, TRAM1, NCOA2, PCM1, BZW2, FZR1, BRIP1, NDC1,
ACBD6, RPL7L1, SMU1, CLTC, AMBRA1, AHCYL1, USP8, ASPH, YY1, KSR1, DHX9, NRP1, KPNB1, SMARCC1, FLNA, ZNF638, PRIM2, COL5A2, POM121, UBE2J2, RPL15, UBL4A, RNF216, PRR14L, HMGA1,
KIF11, COG8, RCC1L, NRCAM, SBNO1, MAP3K20, SAE1, PRRC2C, MGST3, GTF2I, DNM2, PTGR1, RPSA, AP2B1, PUS7, ASCC3, DENND5B, FOXM1, MYO1B, CUL4A, RPL23A, PIK3C2A, CTNND1, CAP1
